# SNAI1

Organism: Homo sapiens
Source: Harmonizome dataset LINCS L1000 CMAP CRISPR Knockout Consensus Signatures
Set type: gene perturbation
Association: gene-gene associations by differential expression of gene A following perturbation of gene B
Measurement: gene expression by L1000 assay

snail family zinc finger 1. The Drosophila embryonic protein snail is a zinc finger transcriptional repressor which downregulates the expression of ectodermal genes within the mesoderm. The nuclear protein encoded by this gene is structurally similar to the Drosophila snail protein, and is also thought to be critical for mesoderm formation in the developing embryo. At least two variants of a similar processed pseudogene have been found on chromosome 2. [provided by RefSeq, Jul 2008] (NCBI Entrez Gene Database, 6615)

Increased expression (250):
KRT14, CYP4B1, KRT7, SCGB2A2, CHI3L1, TACSTD2, HSPA1A, APOD, G0S2, SLPI, XIC, NTRK2, HSPB8, SCGB2A1, GPRC5A, RGCC, GAREM1, HEATR1, IFI27, MGLL, MMP7, ANXA1, CD55, MET, NFATC3,
PELI1, PPL, BHLHE41, ADIRF, BTG2, INSR, DOCK9, KRT17, LAMB3, DUSP4, NBPF10, NEAT1, SIRT3, TPD52, WEE1, IRS2, CCN2, SYBU, SUSD6, SEC14L1, TRIM22, CDKN1A, IGF2R, RND3, PTN,
MT1X, NAMPT, MKNK2, HSPA9, DDX3X, SLC38A1, HMOX1, IL1B, C1orf56, EZR, MVP, STEAP3, STAT6, PEG10, NRCAM, STC2, KRT19, PLAAT3, PDZD2, MYOF, SLC30A1, H2BC5, ACSL1, GPM6B, HECA,
MYO1B, KRT15, CDH3, NOTCH2NLA, LAMC2, CA12, SLC35D1, FNDC3B, SOX4, AZGP1, PUF60, GABRP, TP63, EMP1, VAMP1, SLC34A2, SCRIB, IKBKE, TIMP1, MCM2, KIAA0040, KRT23, VTCN1, RFTN1, CRYAB,
SCGB1D2, SWAP70, SFTPB, EFNA1, BTG1, ENTREP1, DUSP5, CUX1, SEC62, YBX3, TTC39A, TSC22D1, C4BPA, RRAGC, DNAJC2, TP53BP2, ALDH5A1, MYC, RBM34, EGFL6, RGS16, RET, SCGB1A1, GADD45A, EXPH5,
ZC3H11A, HSPA5, BMP2, TAOK3, KLHL24, SLC39A6, VEGFA, KLF13, SLC2A6, PIP, CACNA1A, IL6, EIF6, WDR19, NCOR2, PFDN2, ZNF195, MCL1, FGFR1, FHL2, ADCY9, TNFAIP6, ARHGEF7, PTHLH, LCP1,
APLP2, EPS8L2, MYO6, TRIM29, FAM107A, FADS3, PRRC2C, OPN3, ID1, EIF5B, ANOS1, BLNK, DDX21, SLC26A2, PLIN2, AHNAK, ABAT, KLF6, HNRNPA1, UGT8, UBE2H, PAPSS2, MAGEA4, IGF1R, NEFH,
MAP3K9, KRT5, INPP4B, ATP6V1C1, PROM1, TNFSF10, NFKBIA, GRAMD2B, HSPA4L, HSD17B6, TRIO, SLC1A3, PLEKHM1, TFPI2, WNK1, SCNN1A, CRK, EGR1, SHC1, SPAG9, TENT5A, SYNGR3, SSX1, KIF3A, AVIL,
SERTAD2, P2RX5, ARHGAP29, DNAJC6, NCOA3, RAPGEF5, PCSK5, SLC1A1, PFKFB3, PCDH9, SPRED2, ECPAS, DNMT1, PPFIA1, PHIP, ANKRD11, WIPI1, SQSTM1, PMAIP1, SCD5, TIPARP, SMARCC2, INHBA, BAZ2A, ASS1,
AEBP1, SPAG1, BASP1, UBR5, EHD3, ADAM10, DNAJA1, POLR3E, SASH1, TFAP2C, PPFIBP2, GOLGA8A, H2BC12, MARCHF6, MAP7, BSDC1, PAX5, SPOCK1, HBEGF, BCAS1, VAMP8, RUNX1, EMC2, MIR22HG, SOD2

Decreased expression (250):
GAPDH RPS5 TMEM14B ZDHHC6 RPS4Y1 ALDH1A2 CPVL GSTO1 AK4 PGAM1 AKR7A2 SNCA TYRP1 CDCA4 CXCL12 PLAT RNASE6 CRYL1 VCAM1 RPL36 POLE2 IFRD2 NHS SLC47A1 NSL1
DEFA5 GCA DEFA6 CCNA2 RPA3 LYZ ODC1 CLCA1 F2R SERPINE2 PRKACB EVI2A REG1A LGALS2 PMEL KCNE4 NUSAP1 NQO2 ATRAID CD2 FAM162A SEC23A PLN BIRC5 AFP
THBS1 AURKB GSTM3 DLGAP5 REG3A LSM2 SLC2A4RG PKM SERPINB6 COQ2 ESD SNRPB ADAMDEC1 RPL29 SUMO3 ZDHHC4 ECI2 RNASEH2A TMEM38B CDH2 GINS1 POLB CNN1 REG1B FABP1
MAD2L1 EAPP FGFR3 THOC7 ARRB2 ALDOA MCUB FXYD2 PRDX4 UQCRC1 P4HA1 PPP3CB SLC44A4 MGAM FST HERC5 P2RY14 UGT2A3 SLC37A4 TIMM8B TFF1 BCHE ENO2 SAMSN1 SST
DCXR CHMP6 COMMD8 STMN1 PSRC1 EIF1AY HPF1 CD69 SNRPG NTS GET3 PECR SIVA1 GJA1 COPS4 CYBRD1 SUCLG1 PITX1 SELENOW CDKN3 SKIC8 DTYMK NUDT1 HACD1 DES
IMPA2 GLO1 SELENOP NIBAN1 AKR7A3 AURKA HMGN4 PLGRKT NRGN HMGB3 BAMBI TEX30 PSMB3 PSMD10 SLC25A11 RPL35 CST3 DCK MRPL39 CCNF TMEM158 BCL2A1 RHOBTB1 SPCS1 SKP1
ZNF274 ARPC5 IDH2 ASF1B SPINK4 HPRT1 HMMR MS4A4A TMEM106C TNFSF4 RGS10 STEAP1 CHCHD2 HSD11B2 PLK1 SNX17 HMGB2 LY86 CETN2 ANPEP GOLGA7 MSRB2 PTTG1 CBR3 NDN
PPP2R3C MMRN1 DNAJC22 NSG1 GNG10 TUBA1A SAR1B MEA1 VKORC1 PLA2G2A RAMP1 NT5DC2 RLIG1 CDK1 SF3B5 KIF4A GEMIN2 IMPDH2 DNASE1L3 TSPAN4 ACOX2 PRC1 RNF5 NDUFB6 RPP40
CCL5 HLTF POGLUT2 VANGL1 SLC25A15 CASP2 MTG1 GMDS TCF21 CCNB1IP1 LSM5 CPS1 POLA2 ITGB3BP AP2S1 MRPL57 RPS17 TPM4 ACTL6A PRKD1 KDELR2 DUSP22 PFKL ABCG5 ACTB
VDAC3 POLR2G APOC2 GINS2 UBE2C C1orf115 CENPA SPDL1 PRIM1 PCSK1N IFT52 SERPINF1 SNHG32 AGPAT1 GTF2H5 PIMREG OLFM4 SPTSSA PCYOX1L MDFIC TRMT2B OIP5 RWDD2B NDUFC1 HAX1

Link: https://ncbi.nlm.nih.gov/gene/6615
